Organism: Homo sapiens
Source: Harmonizome dataset Carcinogenome Chemical Perturbation Carcinogenicity Signatures
Set type: small molecule perturbation
Association: gene-small molecule perturbation associations by differential expression of gene following small molecule perturbation
Measurement: gene expression by L1000 assay

Increased expression (47):
SLC1A4 ABHD4 ADO ID2 RSF1 WASF3 CLNS1A FZD7 ACAA1 NRBF2 EIF4ENIF1 MKLN1 NARS2 ECD SRC CHEK2 DROSHA WAPL NUP42 FLT3 ERCC6 MYH9 UGDH PJA1 INTS6
PKN1 BRIX1 NUDT11 ZNF143 FAM193A IGF2BP2 CSTF2T ZBTB35 STK26 GSPT2 MAGEB2 ZWILCH SKA1 HJURP STAT6 RAB13 SAV1 GIN1 NUP205 DLC1 BLTP3B RIOK2

Decreased expression (93):
- MAPK13 (mitogen-activated protein kinase 13)
- PCCB (propionyl-CoA carboxylase subunit beta)
- ATF5 (activating transcription factor 5)
- UBE3C (ubiquitin protein ligase E3C)
- LORICRIN (loricrin cornified envelope precursor protein)
- GDF15 (growth differentiation factor 15)
- IARS2 (isoleucyl-tRNA synthetase 2, mitochondrial)
- CLTB (clathrin light chain B)
- PFN1 (profilin 1)
- CANT1 (calcium activated nucleotidase 1)
- KRT2 (keratin 2)
- PPP2R5E (protein phosphatase 2 regulatory subunit B'epsilon)
- FAIM (Fas apoptotic inhibitory molecule)
- KRT1 (keratin 1)
- RGS2 (regulator of G protein signaling 2)
- PSMB8 (proteasome 20S subunit beta 8)
- RALGDS (ral guanine nucleotide dissociation stimulator)
- PPIP5K1 (diphosphoinositol pentakisphosphate kinase 1)
- KCNK7 (potassium two pore domain channel subfamily K member 7)
- NGRN (neugrin, neurite outgrowth associated)
- ESRP2 (epithelial splicing regulatory protein 2)
- CALML5 (calmodulin like 5)
- LY6D (lymphocyte antigen 6 family member D)
- OAT (ornithine aminotransferase)
- BAD (BCL2 associated agonist of cell death)
- CMTR1 (cap methyltransferase 1)
- HS2ST1 (heparan sulfate 2-O-sulfotransferase 1)
- DSG1 (desmoglein 1)
- ABHD14A (abhydrolase domain containing 14A)
- LCE2B (late cornified envelope 2B)
- KRT31 (keratin 31)
- CCL27 (C-C motif chemokine ligand 27)
- INPP5E (inositol polyphosphate-5-phosphatase E)
- FLG (filaggrin)
- KRT33A (keratin 33A)
- SERPINB2 (serpin family B member 2)
- AQP3 (aquaporin 3 (Gill blood group))
- SLURP1 (secreted LY6/PLAUR domain containing 1)
- LGALS7B (galectin 7B)
- TFCP2L1 (transcription factor CP2 like 1)
- ZNF76 (zinc finger protein 76)
- PLPPR4 (phospholipid phosphatase related 4)
- PERP (p53 apoptosis effector related to PMP22)
- TAF5L (TATA-box binding protein associated factor 5 like)
- S100A14 (S100 calcium binding protein A14)
- KLHDC8A (kelch domain containing 8A)
- HSPBP1 (HSPA (Hsp70) binding protein 1)
- SPINK5 (serine peptidase inhibitor Kazal type 5)
- CEP70 (centrosomal protein 70)
- BNIP3L (BCL2 interacting protein 3 like)
- IGFBP5 (insulin like growth factor binding protein 5)
- FAM3A (FAM3 metabolism regulating signaling molecule A)
- SMIM10L1 (small integral membrane protein 10 like 1)
- TRIM39-RPP21 (TRIM39-RPP21 readthrough)
- ARID4B (AT-rich interaction domain 4B)
- ZNF688 (zinc finger protein 688)
- CDHR1 (cadherin related family member 1)
- POF1B (POF1B actin binding protein)
- MEA1 (male-enhanced antigen 1)
- CNNM3 (cyclin and CBS domain divalent metal cation transport mediator 3)
- CXCL14 (C-X-C motif chemokine ligand 14)
- KRT9 (keratin 9)
- XKR8 (XK related 8)
- KAT2A (lysine acetyltransferase 2A)
- PHF1 (PHD finger protein 1)
- MNX1 (motor neuron and pancreas homeobox 1)
- SCNN1B (sodium channel epithelial 1 subunit beta)
- EMC3 (ER membrane protein complex subunit 3)
- SNRPC (small nuclear ribonucleoprotein polypeptide C)
- ARMC7 (armadillo repeat containing 7)
- FCGBP (Fc gamma binding protein)
- EIF2D (eukaryotic translation initiation factor 2D)
- TYRP1 (tyrosinase related protein 1)
- SPINK4 (serine peptidase inhibitor Kazal type 4)
- NDRG4 (NDRG family member 4)
- KLK1 (kallikrein 1)
- ANGPT1 (angiopoietin 1)
- CHP2 (calcineurin like EF-hand protein 2)
- IBSP (integrin binding sialoprotein)
- CREG1 (cellular repressor of E1A stimulated genes 1)
- AGAP1 (ArfGAP with GTPase domain, ankyrin repeat and PH domain 1)
- INSM1 (INSM transcriptional repressor 1)
- KDM3A (lysine demethylase 3A)
- PROX1 (prospero homeobox 1)
- LYVE1 (lymphatic vessel endothelial hyaluronan receptor 1)
- GJD2 (gap junction protein delta 2)
- SMPDL3A (sphingomyelin phosphodiesterase acid like 3A)
- CYP19A1 (cytochrome P450 family 19 subfamily A member 1)
- HSD3B1 (hydroxy-delta-5-steroid dehydrogenase, 3 beta- and steroid delta-isomerase 1)
- PDGFD (platelet derived growth factor D)
- TREM1 (triggering receptor expressed on myeloid cells 1)
- FGFBP1 (fibroblast growth factor binding protein 1)
- EPHX3 (epoxide hydrolase 3)

Set: CRCGN017_MCF10A.WT.HP_24H:C08
sr1664 3.33 um perturbation at 24 h in MCF10A.WT.HP (Carcinogenome)
